CPC006 VCAP 6H-bay 11-7821-10.0
Homo sapiens, Enrichr library LINCS L1000 Chem Pert

Set type: genes differentially expressed after treatment with a drug or compound
Resource: https://clue.io/

Up-regulated or higher (199):
REEP4 C2CD5 ITGB3 CD40 ATP11B GADD45A AMT TAF4 CRTC3 CACFD1 CHD5 SPPL2B DTL DBP MAGEB2 SSTR3 CAPRIN1 MAPKBP1 NR2F6 IGHM ANKRA2 ERC2 HNRNPM RNASEH2A ASRGL1
TMEM258 PRX CPA4 YJU2 DNAH9 CYP2W1 CANT1 SLC25A13 RRP8 HEY1 BICD2 AMZ2 GRID2 ALDOB C2orf68 RRP1B SRGN PMPCA PKLR NPEPL1 POLR3F PODXL ACTL7A HSP90B1 GLO1
RARB PTK2B CAPZA2 CDH3 DNMT3L BSPRY LYRM1 C5 EDA FRS3 ADH5 C1orf56 DICER1 ERGIC3 ACLY PPARG ALDH18A1 ST3GAL6 PMP22 ENSA NREP EP300 SPINK2 CD81 CDHR1
HSPH1 SRPK3 AASS ABAT INVS PTMA DCAF10 CLN3 PLXDC1 RPL18 SLC3A2 CEP97 ANKRD12 TBKBP1 CNTN1 STX1A DNAI2 NPBWR2 PLSCR4 BCAN ESR1 AKR1C2 SIKE1 PLSCR2 PNLIPRP2
RIMS2 SMYD3 CIB2 RNF34 PPP1R14B RPL31 EDA2R SLC30A10 ERLIN1 CCR3 SQLE SNAPC3 SRC SYK STXBP2 ACAP1 LOXL1 ABCA1 SMC1A FBXO9 IL17RC AKAP9 MNAT1 SLC35E2A ANK1
ATXN10 GDI2 DUX1 RGS5 ELAVL1 EDEM3 AVL9 PKP3 APEH BTN3A3 CASKIN2 BDKRB2 POLD4 EPN2 PHGDH C11ORF48 SLC29A1 HCG4B XK CEP76 RFX1 ANP32A COL8A2 IRS4 RPA1
EPS8 CRY2 RBM15B ADAM10 CRIM1 RFPL2 PLCE1 DDX18 DERA CBLL1 HDC PRKAG2 DBH CYP2J2 SLC38A7 KANSL1L CSPG5 CPD ARID5A EPOR PLXNA1 SKIC2 JUN RPA2 VCAN
SOD2 ITPR2 POP5 PLXNB1 MAIP1 SYNGR3 MCOLN1 SLC38A6 SLC22A1 CCL25 RPAP1 HNRNPH2 UNC93B1 MELK BNC2 CLOCK CASC3 HADHA NR0B2 CACNA1I SOX11 AZGP1P1 P4HTM TMEM97

Down-regulated or lower (95):
ABCE1, ACOX1, ACSBG1, ADCK2, AKR1C1, AKT3, ALDOA, AMD1, ANAPC5, ANKRD26, APMAP, APRT, ARHGAP25, ARHGEF17, ARSD, ASAP3, ASCC3, ATP6V0C, ATP6V1F, ATXN2L, AUP1, BAD, BCAT1, BLMH, BTBD7,
CALHM2, CALM1, CARTPT, CCDC144A, CCDC33, CCDC40, CCL18, CD164, CD27, CDC14B, CENPS, CHRNA4, CLEC1B, CLINT1, CMPK1, CNOT4, COPB2, COPS8, CPNE3, DFFA, DGCR6L, DHX38, DLK2, ENPP1, ERG28,
ETF1, EYA2, FBXO11, FBXW4P1, FEM1B, FN3K, FZD9, GABRP, GGTLC1, GOSR2, GPR135, GPR161, GYS1, HLA-DRA, IDH2, IFT74, IGFBP1, INTS3, KAZN, KIF3B, KRT85, LPCAT4, MAPKAPK2, NR1H2, NRP1,
NRTN, PAK4, PLCB3, PLS1, PLXND1, PRMT8, STXBP1, TM4SF1, TMEM230, TRAPPC6A, ZNF783, ZNF787, ZNF79, ZNHIT2, ZNHIT3, ZNHIT6, ZPBP, ZSCAN12, ZSCAN16, ZYX
